CRCGN009_HEPG2_24H:D10
Homo sapiens, Harmonizome dataset Carcinogenome Chemical Perturbation Carcinogenicity Signatures

methyl carbamate 5.02 um perturbation at 24 h in HEPG2 (Carcinogenome)

Set type: small molecule perturbation
Association: gene-small molecule perturbation associations by differential expression of gene following small molecule perturbation
Measurement: gene expression by L1000 assay

Increased expression (20):
- P4HTM (prolyl 4-hydroxylase, transmembrane)
- TIAM1 (TIAM Rac1 associated GEF 1)
- CHMP6 (charged multivesicular body protein 6)
- CBR3 (carbonyl reductase 3)
- RPP38 (ribonuclease P/MRP subunit p38)
- MAMLD1 (mastermind like domain containing 1)
- LCN2 (lipocalin 2)
- LOC122526780 (uncharacterized LOC122526780)
- GPER1 (G protein-coupled estrogen receptor 1)
- PPARG (peroxisome proliferator activated receptor gamma)
- SUV39H1 (SUV39H1 histone lysine methyltransferase)
- CYCS (cytochrome c, somatic)
- UBQLN2 (ubiquilin 2)
- MAP7 (microtubule associated protein 7)
- KIF20A (kinesin family member 20A)
- GPATCH8 (G-patch domain containing 8)
- CHN1 (chimerin 1)
- COMMD10 (COMM domain containing 10)
- PCDHB11 (protocadherin beta 11)
- GSTZ1 (glutathione S-transferase zeta 1)

Decreased expression (22):
- ADI1 (acireductone dioxygenase 1)
- PKIG (cAMP-dependent protein kinase inhibitor gamma)
- CASP7 (caspase 7)
- CCNB2 (cyclin B2)
- CCDC86 (coiled-coil domain containing 86)
- DNM1L (dynamin 1L)
- ST6GALNAC2 (ST6 N-acetylgalactosaminide alpha-2,6-sialyltransferase 2)
- HERPUD1 (homocysteine inducible ER protein with ubiquitin like domain 1)
- CTSD (cathepsin D)
- RAI14 (retinoic acid induced 14)
- PCK2 (phosphoenolpyruvate carboxykinase 2, mitochondrial)
- EIF5 (eukaryotic translation initiation factor 5)
- PEG10 (paternally expressed 10)
- RPN1 (ribophorin I)
- DNTTIP2 (deoxynucleotidyltransferase terminal interacting protein 2)
- GOLT1B (golgi transport 1B)
- TES (testin LIM domain protein)
- GTPBP8 (GTP binding protein 8)
- GPR87 (G protein-coupled receptor 87)
- YME1L1 (YME1 like 1 ATPase)
- MVP (major vault protein)
- GNAS (GNAS complex locus)
